levetiracetam 5284583 rat GSE2880 sample 2671
Rattus norvegicus, Enrichr library Drug Perturbations from GEO

Study: GSE2880
Set type: genes differentially expressed after treatment with a drug or compound
Resource: http://www.ncbi.nlm.nih.gov/geo/

Up-regulated or higher (303):
Atp6v0c Plcb1 Rbfox1 Amd1 Peg3 Rpl9 Pafah1b1 Prickle2 Uba3 Rtn3 Ube2d3 Eps15 Rad21 Ttyh1 Spcs3 Rnf14 Nell2 Slc4a10 Itpr1 Cacna2d3 Dgkg Rps16 Anks1b Kcnab1 Rpl30
Nrxn1 Rps20 Rpl22l1 Atp5mk Dpysl2 Tmsb4x Atp6v1h Wdfy3 Ttc3 Cdc50a Hacd3 Ythdf2 Ddx6 Nefl Tstd3 Id2 Snrpel1 Hspe1 Sptan1 Lrrc8b Rpl26 Bltp2 LOC100912727 Sorbs2 Kifbp
Sel1l Plcl1 Pgm2l1 Scn2a Rps14 Vps35 Gria2 Fabp7 Mfn2 Selenow Serinc1 Cul4a Hmgb1 Atp6v1c1 Hsp90aa1 Skp1 Acyp2 Cox7b Vps41 C1d Acbd5 Ywhae Plk2 Cpeb4 Oxr1
Pkm Clasp2 Nr3c2 Rtn4 Wipf3 Dock4 Chordc1 Sh3bgrl mt-Nd1 Nebl Mcts1 Pum1 Mtmr6 Gpm6b LOC100912222 Pcdh8 Mrps21 Dgkb Rps17 Map2k1 Tmcc3 Ptgds Rapgef4 Plppr4 Wtap
Clcn3 Ptbp2 Klhl7 Rhoa Tma7 Chst1 Ndufc2 Klhl9 Pcmtd2 Astn1 Wasf1 Cttnbp2 Ttr Gda Mrps33 Fbxo3 C1ql3 Ptp4a1 Pja1 Hbbl1 Map1b Hspa5 App Hspa8 Hexim1
Ctsd Vsnl1 Chn1 Myo5a Dmxl2 Kcnd2 Hspa12a Ubc Cox7a2 Fam237a Pdhb Eef1a1l2 Cpd Gabarapl1 Thy1 Wasl Scg2 Pip5k1a Cdc40 Dnajc6 Apod Mtpn Tp53bp2 Elavl2 Nedd4
Cox6c Plp1 Pcdh20 mt-Co2 Rps21 Rpl27 Ly6h Glo1 Trim2 Scg3 Eef1b2 Arid1b Cnr1 Klhl2 Hbb-b1 Ptn Ptges3 Zbtb20 Ywhag Copa Eif4a2 Ctnnb1 Cnih2 Rpl21 Gng10
Syt1 Ndufb4 Psap Ola1 Cox7c Kpna1 Ndufa2 Cnksr2 Atp6v1a Ccng1 Ciao2a Acsl4 Camk2a Ptprn Aqp4 Tmx3 Fgf13 Sv2b Tspyl1 Syt4 Rpn1 Gabra5 Trio Nsf Ube4b
Slc24a2 Tcp1 Atp2b1 Lrrc58 Nrip3 Atp1b1 Hint1 Usp10 Calm1 Micu3 Akap11 Rpl13a Nucleolin Map2 Rps15a Cct2 Cyfip1 Larp4b Nbea Tnks2 Rnf44 Sv2a Bcl11b Atg4c Ndfip2
Sh3bp5 Fbxo11 Sec61g Arpc4 Prkce Kpna4 Mob4 Cplx2 Bsn Napb Vcl Capza2 Srp9 Alcam Nrcam Sec23a Rps25 Epha4 Exoc6b Ank2 Bmpr2 Atp5mg Cdo1 Tuba4a Cacybp
Calm2 LOC257642 Rpl35 Arhgef9 Gja1 Rps7 Pgpep1 Rps27a Scyl2 Gpm6a Usp14 Gria1 Rpl32 Pomp Uqcrh PMF31 Rb1cc1 Scoc Cap2 Tubb2a Atp6v1g1 Ndufs5 Rbbp4l1 Stk32c Gprasp1
HBA1 Hsph1 LOC100362049 Pdia3 Cycs LOC679885 Xbp1 LOC100912086 Atl1 Eml2 Rpl17 Atp6v1d Unc80 Ryr2 Nckap1 Ppp3ca Zfr Ppp3r1 Sdcbp Vdac3 Pja2 Actb Elmod1 Camsap2 Hspa4
Ppp1cb Ppp3cb Marchf6

Down-regulated or lower (297):
Fth1, Pnp, Snrnp70, Ctbp1, Eif1, Ypel3, Dbp, Rps2, Srsf2, Itm2c, Anapc5, Pitpnm1, Rps24, Opalin, Slc3a1, Gnas, Srp14, Arfip2, Prkar1b, Serbp1, Mef2c, H3f3b, Celf5, Slc6a1, Id3,
Cnrip1, Rpl31, Rpl18a, Gstp1, Cdh22, Phactr1, Ddit4, Marcksl1, Chchd10, LOC100361467, Trnp1, Akr1a1, Atp5mc3, Glul, Rpl7a, Pebp1, Cplx1, LOC363306, Rabac1, Qdpr, Glrx3, Rplp1, Tmcc2, Ppp2cb, Gap43,
Ak5, Atp6v0e2, Anp32a, Bhlhe41, Ube2q1, Psmb4, Mapk8ip3, Fus, FAM213A, Stmn1, Sypl1, Zwint, Mgst3, Ap2m1, Gas7, Igfbp7, Rpl23, Necap1, Sncb, LOC100912093, Sh3bgrl3, Ptpn5, Stmn3, Cic, Ywhah,
Mt3, Pcdhga1, Atp5f1c, Slc7a11, Cck, Cox8a, Hnrnpd, Prkcz, Rhob, Tecr, Rps11, Ldhb, Myl6, Fabp5, Atp1a2, Gfap, Hnrnpdl, Spcs1, Hnrnpm, Uchl1, mt-Cytb, Sod1, Napa, Atp5f1b, Nsg1,
Dbndd2, Rps2-ps42, Lcmt1, Csde1, Camk2b, Mrfap1, Atp5f1d, Septin4, Rps5, Atp6v1e1, Akr1b1, Nrsn1, Rgs4, Slc25a3, Gapdh, Caly, C12h12orf43, Eif4h, Actr2, Uqcrfs1, S100b, Ndrg2, Prnp, Thtpa, Ptma,
Nrgn, Ifi27, Iscu, Rpl11, Myl12b, Ndufab1, Rpl10, Kiaa1191, LOC100360845, Mal, Rpl10a, Rraga, Rpl5, Dnpep, Rpl29, Rbm3, Prdx1, Hras, Tspyl4, Mapt, Pabpn1, Mtch1, Eef1a1, Kifc2, Clstn1,
Ilk, Psmb7, Rtn1, Matr3, Rpl3, Stx7, Snhg11, Rbbp4, Aldoc, Atp5mf, Mllt11, Brsk1, Hbb-bt, Sub1, Mrpl43, Fxyd7, Ddx5, mt-Co1, Rbbp7, Glud1, Vdac2, Uba52, Aplp1, Adgrb1, Timm13,
Zcchc12, Cpne7, Psmd6, Foxg1, Ndrg4, Rps18, Crym, Efnb3, Apoc1, Gstm7, Psat1, Rps27, Rpn2, Mobp, Rpl38, Atp6v0d1, Rps9, Gdi1, Edf1, Rbm5, Ddx17, Sncg, Prelid1, Ntsr2, Nedd8,
Gabarapl2, Mbp, Mmd2, Tmem59l, Itih3, Rplp0, Ppp1ca, Cd81, Rell2, Rpl28, Mrps25, Gng3, Cox5b, Tagln3, Oaz1, Arglu1, Clk1, Fdps, Rpl12, Sat1, Slc3a2, Bcas1, Lxn, Tpd52l1, Ppia,
Hnrnpab, Syngr3, Rack1, Dynlrb1, Snca, Stub1, Phgdh, Eef1a2, Uqcrc1, Sgk1, Serpine2, Tuba1c, Map1lc3a, Arl3, Guk1, Prdx5, Snn, Eif3h, Eef1g, Fxyd6, Ube2e1, Pabpc1, Cyc1, Ncdn, Dnm1,
Plppr2, Gpi, Slc22a17, Plekhb1, Dtx3, Ca11, Rpl4, Ctxn1, Npdc1, Tspan7, Sae1, Mlf2, Mid1ip1, Rpl15, Eid1, Ptms, Rpl23a, Polr3k, Hmgn3, Msmo1, Atf5, Hpcal4, Mink1, Lingo1, Gsta1,
Pfkp, Naxe, Pcsk1n, Rsrp1, Cfl1, Pea15, Mea1, Rpl8, Resp18, Ddx39b, Nnat, Rps6, Srsf5, Phyhip, Eif3f, Hmgb1-ps33, Rps8, Eef2, Smim48, Bin1, Meg3, Atf4
